CPC014 PC3 24H-ei-232-10.0
Homo sapiens, Enrichr library LINCS L1000 Chem Pert

Set type: genes differentially expressed after treatment with a drug or compound
Resource: https://clue.io/

Up-regulated or higher (136):
- PPP2R3C (protein phosphatase 2 regulatory subunit B''gamma)
- IGF1R (insulin like growth factor 1 receptor)
- SYNRG (synergin gamma)
- PATJ (PATJ crumbs cell polarity complex component)
- BAG3 (BAG cochaperone 3)
- NPHP4 (nephrocystin 4)
- CCNA2 (cyclin A2)
- NPM1 (nucleophosmin 1)
- PSEN2 (presenilin 2)
- ARHGAP19 (Rho GTPase activating protein 19)
- CASQ1 (calsequestrin 1)
- POU5F1P4 (POU class 5 homeobox 1 pseudogene 4)
- PRR14 (proline rich 14)
- CLEC4A (C-type lectin domain family 4 member A)
- CYP1A2 (cytochrome P450 family 1 subfamily A member 2)
- TMEM230 (transmembrane protein 230)
- TALDO1 (transaldolase 1)
- HTR5A (5-hydroxytryptamine receptor 5A)
- WSB1 (WD repeat and SOCS box containing 1)
- TCF20 (transcription factor 20)
- CD2AP (CD2 associated protein)
- EFCAB11 (EF-hand calcium binding domain 11)
- CEBPD (CCAAT enhancer binding protein delta)
- DGKE (diacylglycerol kinase epsilon)
- PRG4 (proteoglycan 4)
- CPA2 (carboxypeptidase A2)
- IDUA (alpha-L-iduronidase)
- PLCE1 (phospholipase C epsilon 1)
- ADAR (adenosine deaminase RNA specific)
- TANC2 (tetratricopeptide repeat, ankyrin repeat and coiled-coil containing 2)
- PPP6R1 (protein phosphatase 6 regulatory subunit 1)
- LOX (lysyl oxidase)
- EI24 (EI24 autophagy associated transmembrane protein)
- PTGES (prostaglandin E synthase)
- PAX4 (paired box 4)
- GRK6 (G protein-coupled receptor kinase 6)
- TDRD3 (tudor domain containing 3)
- EPAS1 (endothelial PAS domain protein 1)
- FZD9 (frizzled class receptor 9)
- L1CAM (L1 cell adhesion molecule)
- PTPRC (protein tyrosine phosphatase receptor type C)
- VAMP2 (vesicle associated membrane protein 2)
- TCP11L1 (t-complex 11 like 1)
- DR1 (down-regulator of transcription 1)
- CAPRIN1 (cell cycle associated protein 1)
- CXCL5 (C-X-C motif chemokine ligand 5)
- PRAMEF11 (PRAME family member 11)
- CCKBR (cholecystokinin B receptor)
- ATP6V0A1 (ATPase H+ transporting V0 subunit a1)
- NRXN3 (neurexin 3)
- NEU2 (neuraminidase 2)
- CASKIN2 (CASK interacting protein 2)
- FCER1G (Fc epsilon receptor Ig)
- FBXO9 (F-box protein 9)
- PKP3 (plakophilin 3)
- BEX4 (brain expressed X-linked 4)
- CALD1 (caldesmon 1)
- ATXN10 (ataxin 10)
- IFT122 (intraflagellar transport 122)
- UGT8 (UDP glycosyltransferase 8)
- ETV2 (ETS variant transcription factor 2)
- AK2 (adenylate kinase 2)
- HDAC6 (histone deacetylase 6)
- NCR3 (natural cytotoxicity triggering receptor 3)
- PRPSAP2 (phosphoribosyl pyrophosphate synthetase associated protein 2)
- XK (X-linked Kx blood group antigen, Kell and VPS13A binding protein)
- RELB (RELB proto-oncogene, NF-kB subunit)
- APOE (apolipoprotein E)
- DNMT1 (DNA methyltransferase 1)
- COX7C (cytochrome c oxidase subunit 7C)
- ADH5 (alcohol dehydrogenase 5 (class III), chi polypeptide)
- ZNF629 (zinc finger protein 629)
- NRXN2 (neurexin 2)
- ITPR1 (inositol 1,4,5-trisphosphate receptor type 1)
- H2BC8 (H2B clustered histone 8)
- CCND2 (cyclin D2)
- PMEPA1 (prostate transmembrane protein, androgen induced 1)
- COCH (cochlin)
- UGGT1 (UDP-glucose glycoprotein glucosyltransferase 1)
- NBR1 (NBR1 autophagy cargo receptor)
- CTNNAL1 (catenin alpha like 1)
- CPD (carboxypeptidase D)
- FERMT2 (FERM domain containing kindlin 2)
- AGFG2 (ArfGAP with FG repeats 2)
- PRPF4 (pre-mRNA splicing tri-snRNP complex factor PRPF4)
- FUS (FUS DNA/RNA binding protein)
- HUS1 (HUS1 checkpoint clamp component)
- MAP2K2 (mitogen-activated protein kinase kinase 2)
- DST (dystonin)
- BCL7C (BAF chromatin remodeling complex subunit BCL7C)
- MEIS3P1 (Meis homeobox 3 pseudogene 1)
- UBR7 (ubiquitin protein ligase E3 component n-recognin 7)
- MTMR7 (myotubularin related protein 7)
- APMAP (adipocyte plasma membrane associated protein)
- CA4 (carbonic anhydrase 4)
- NOS3 (nitric oxide synthase 3)
- VPS26C (VPS26 endosomal protein sorting factor C)
- MT1G (metallothionein 1G)
- CALCRL (calcitonin receptor like receptor)
- AP1S1 (adaptor related protein complex 1 subunit sigma 1)
- CRH (corticotropin releasing hormone)
- LEPR (leptin receptor)
- IMP4 (IMP U3 small nucleolar ribonucleoprotein 4)
- COPS8 (COP9 signalosome subunit 8)
- DCTD (dCMP deaminase)
- JAG2 (jagged canonical Notch ligand 2)
- BMP15 (bone morphogenetic protein 15)
- NRP2 (neuropilin 2)
- EIF3A (eukaryotic translation initiation factor 3 subunit A)
- GREM1 (gremlin 1, DAN family BMP antagonist)
- AMDHD2 (amidohydrolase domain containing 2)
- ENPP1 (ectonucleotide pyrophosphatase/phosphodiesterase 1)
- PCDH1 (protocadherin 1)
- SRCAP (Snf2 related CREBBP activator protein)
- IQGAP1 (IQ motif containing GTPase activating protein 1)
- C2CD2L (C2CD2 like)
- LMO4 (LIM domain only 4)
- PBX1 (PBX homeobox 1)
- MSX1 (msh homeobox 1)
- CDC14B (cell division cycle 14B)
- CHIC2 (cysteine rich hydrophobic domain 2)
- STK10 (serine/threonine kinase 10)
- MYO10 (myosin X)
- KIF17 (kinesin family member 17)
- CDK10 (cyclin dependent kinase 10)
- ARID4B (AT-rich interaction domain 4B)
- GTPBP8 (GTP binding protein 8)
- PIGF (phosphatidylinositol glycan anchor biosynthesis class F)
- NRIP1 (nuclear receptor interacting protein 1)
- FOXN3 (forkhead box N3)
- IFT74 (intraflagellar transport 74)
- HLA-DRA (major histocompatibility complex, class II, DR alpha)
- DCAF11 (DDB1 and CUL4 associated factor 11)
- AOX1 (aldehyde oxidase 1)
- COPS7B (COP9 signalosome subunit 7B)
- CCDC144A (coiled-coil domain containing 144A)

Down-regulated or lower (164):
AASDHPPT, ACSBG1, ACTN4, ACTR2, ACTR5, ACYP2, ADAMTS7, ADCY1, ADCY2, ADGRE3, ADH7, ADRB2, AFF1, AGFG2, AIMP2, AKT1, ALAD, ALMS1, ALX3, AMD1, AMH, AP1M2, APOC2, APOE, ARF1,
ARHGAP25, ARL3, ARPP19, ATG2B, ATG4B, ATP2A3, ATP6V0A2, ATP6V1D, ATP7A, ATXN7L1, AURKA, B3GALT1, BABAM2, BCKDK, BIN1, BMP1, BMP7, BTC, C22orf31, C2CD2, C3, CABIN1, CADM4, CALML5, CAMLG,
CAPRIN2, CAPZB, CASP3, CBX3, CCL18, CCL19, CD55, CD79B, CD84, CDH4, CDHR5, CDV3, CHAF1B, CHD7, CHD9, CHI3L1, CNGB3, CNOT4, COASY, COBLL1, COG7, CPNE6, CREBZF, CROCC, CYP1A1,
DDOST, DDX19A, DICER1, DMAC2L, DNAJC4, DNAJC9, DNASE1L1, DSCC1, DUSP4, EDA, EED, EEF1G, EGFL6, EIF4EBP1, ELF5, EPHB1, EPRS1, ESS2, EXOC3, FAM13A, FBLN5, FBN1, FERMT2, FGD1, FGFR2,
FKBP1A, FOLH1, GABRG2, GALNT11, GFER, GFI1B, GH1, GIP, GMIP, GOLGA7, GTF2H4, HGFAC, HLA-DMA, HLF, HLTF, HMBS, HNRNPU, HOXA5, HSF1, IFNA2, IKBKE, JMJD6, KXD1, LHX1, LINC00574,
LINC00652, LINC01565, LYRM1, MMP2, MRPS2, MYBL2, MYO1F, NIPSNAP1, NIPSNAP2, NOP16, NPC1, NTRK2, NUP133, NUSAP1, OARD1, OXCT1, P4HTM, PCM1, QTMAN, RAB21, RAI14, RFC2, RFNG, RTL10, SH3BP5,
SINHCAF, SLC25A16, SLC37A4, STAT5B, TCERG1, TIMM17B, TOP2A, TPD52L2, TRIB1, UBE3B, VGLL4, VPS72, YJU2, ZC2HC1C
